Organism: Mus musculus
Source: Enrichr library RNA-Seq Disease Gene and Drug Signatures from GEO
Set type: genes differentially expressed between conditions of a GEO RNA-seq study
Resource: http://www.ncbi.nlm.nih.gov/geo/

Up-regulated or higher (499):
Igfbp4, Gm28661, Etv5, Igfbp3, Mink1, Hspa8, Larp7, Rreb1, Utrn, Rpl37a, Prrc2c, Tjp1, Dhcr24, Dnmt3b, Eif4ebp1, Hnrnpd, Slc3a2, Lefty2, F5, Eno1, Laptm4a, Ipo9, Dhcr7, Ctnnb1, Llgl1,
B4galt1, Rps20, Eef1a1, Actr3, Chst15, Hnrnpl, Rpl26, Rps23-ps1, Tpt1, Ybx1, Nisch, Zbed6, Erdr1x, Zdbf2, Calm2, Stt3b, Paics, Myh10, Nid2, Nup155, Glrx3, Vcp, Prdx1, Slc5a5, Trim28,
Uhrf1, mt-Co3, Rpl23a, Sf3b1, Ldha, Smap1, Rps2, Aff4, Hk2, Vangl2, Aqr, Tmem63a, Grb10, Wbp11, Bend4, Acaca, Stt3a, Rpl10a, Srsf1, Nopchap1, Hnrnpa2b1, Irs2, Tpi1, Fgf5, L1cam,
Copa, Ddx3x, Rpl10-ps3, Wnk1, Gpc3, Hjurp, Yap1, Chd4, Sbf2, Rps4x, Rps3a2, Rps15a, Gm12918, Tkt, Nrp2, Hdlbp, Lin28a, Tle3, Nup98, Smc3, Slc7a5, Foxp4, Tars1, Fdps, Rps7-ps3,
Arrb1, Vdac3, Ncapd2, Hnrnpk, Hcfc1, Lss, Top2a, Fubp1, Hmgcs1, Amot, Nfat5, Arl4c, Lmnb1, Psmd6, Nufip2, Map3k4, Nr6a1, Cep350, Cct4, Adipor1, Lrig3, Nynrin, Cab39, Zic3, Hectd1,
Cand1, Ankhd1, Pom121, Sf3a1, Anp32b, Plekhg2, Hsp90ab1, Tmpo, Tmem131, H2-K1, Rcor2, Mapk1, Psme1, Rpl28, Iars1, Acat2, Ahctf1, Mycbp2, Cecr2, Adgrl2, Piezo2, Bcat1, Ywhah, Top2b, Adamts9,
Slc16a2, Prtg, mt-Nd4l, Cyfip1, Sin3a, Fgf17, Sec24c, Amotl2, Nucleolin, Calm1, Incenp, Dapk1, Sp5, AC152063, Ap2b1, Ptma, Rps6ka2, mt-Co1, Wdr75, Elovl6, Clic4, Slc2a3, Insig1, Il17rd, Usp54,
Srrm2, Hsp90b1, Ssrp1, Vars1, Ppp2r2a, Hmgxb4, Igfbp2, Nup153, Hspa5, Bcam, Baz2a, Rbm26, Smchd1, Slc16a3, Mki67, Rnpep, Sall1, Setd1a, Elf3, Rps6, Cited2, Huwe1, Asns, Mthfd1l, BC023829,
Sec24b, Tcp1, Dnaja1, Psme4, Smc1a, Naca, Lbr, H3f3a, Prdx6, Chd6, Itsn1, Nasp, Mapk1ip1l, Jarid2, Rps27l, Gm5641, Rock2, Scaf4, Rps24, Tcf7l1, Med12, Hnrnpa0, Msh2, Plk1, Fus,
Txn1, Cad, Ldlr, Bub1b, Bex3, Eif2s2, Myadm, Pycr2, Adk, Pole, Helz, Anxa7, Dnajc8, Ep400, Adnp, Clasp1, Wasf2, Mcm6, Rbm33, Ipo4, Hmgcr, Cct8, Robo1, Ppid, Psmd1,
Lhx1, Gars1, Slc16a1, Cbx5, Lars1, Gm10123, N4bp2, Ppia, Anp32e, Dst, Fdft1, Ktn1, Larp1, Pbx1, Rps27a, Afdn, Gm2223, Rps6-ps4, Setd5, Zfp106, Irf1, Col5a1, Ago1, Sf3b3, Abce1,
Cenpf, Psat1, Rbbp4, Chd7, Eif4b, Nucks1, Ccnb1, Smg7, Bahcc1, Slc7a3, Hnrnpa1, Zic2, Otx2, Hdgf, Bmpr1a, Kpna2rt, Cct5, Ezr, Rrbp1, Wdr43, Eef1b2, Glg1, Agpat3, Rbbp7, Idi1,
Eprs1, Fndc3a, Nefl, Dgkd, Kpnb1, Tcof1, Fem1b, Gm15500, Sall4, Slc20a1, Ca2, Atp6-ps, Slc6a6, Lzts1, Hnrnpu, Mdm4, Racgap1, U2surp, Scd1, Glul, Prmt5, Cnot1, Ankrd17, Rpl31, Emb,
Ogt, Son, Tbrg1, mt-Nd5, Sulf1, Aldh9a1, Sars1, Kdm1a, Ttc3, Dhx9, Igf2bp3, Cltc, H1f0, Slc25a5, Lamc1, Soat1, Exoc6b, Jmjd1c, Slc7a7, mt-Nd4, Mcm3, Wapl, Ptk7, Rpl36a, Tnpo1,
Xpo7, Msx1, Sfn, Ubr4, Phgdh, Eomes, Cul1, Fzd7, Cxcr4, Atf4, Utp14b, Gdi2, Ipo5, mt-Nd1, Brd4, Hspd1, Rps14, Ddx39b, Ucp2, Supt16, Epn1, Gli2, Sqle, Acsl3, Acly,
Tpx2, Gm15459, Ttll4, Lama5, Hsp90aa1, Ppp1r15b, Xrcc5, Mga, Uck2, Hmga2, Serbp1, Odc1, Cacybp, Tpr, Rpl10, Psme2, Trip12, Flnb, Peg3, Ywhaz, Pfkl, Sap130, Mapkapk2, Aars1, Psma4,
Snd1, Spata13, mt-Co2, Arglu1, Ywhae, Scd2, Sod1, Tubb5, Eif3c, Trrap, Ddb1, Parp1, Wasf1, Cars1, Aspm, Slc7a1, Cyp51, Usp9x, Ddx1, Mtcl1, Adgrl1, Dpysl5, Chd8, Zmynd8, Rpl3-ps1,
Tuba1b, Arid1a, Eif4g1, Pou5f1, Phf3, Carm1, Shmt2, Abl2, Tbl1x, Epb41l5, Cct3, Slc39a10, Srebf2, Aldh18a1, R3hdm1, Snrpn, Birc6, Fasn, Myh9, Stmn2, Idh1, Nt5dc2, Mars1, Gm13237, Greb1,
Cripto, Zic5, Nup160, Ptprm, Hunk, Vegfa, Pcbp2, Topbp1, Hspa9, Pbrm1, Podxl, Ivns1abp, Fkbp4, Atxn2l, Smarce1, Galk1, Upp1, Terf1, Nanog, Plp2, Anp32a, Npm1, Gata4, Sfpq, Pdia6,
Nherf1, Rps23, Kdm5b, Lig1, St6gal1, Kif21b, Wdr26, Ubr5, Dlc1, Tenm4, Lefty1, Hmgb2, Rpl7, Btg3, Zfp608, Pds5a, Nup205, Tnks2, Aldoa, Pkp4, AI661453, Fip1l1, Mcm4, Psip1

Down-regulated or lower (497):
Fsaf1, Abcb1b, Abhd4, Aco2, Acta1, Acta2, Actb, Actg1, Actn1, Actn4, Adarb2, Aen, Ahnak, Ahnak2, Akap12, Akr1a1, Akt1, Akt1s1, Aldh4a1, Aldh7a1, Amotl1, Ankrd13c, Anxa2, Anxa3, Anxa6,
Ap2m1, Apoe, App, Arf1, Arhgap1, Arhgap23, Arhgap35, Arhgdia, Arl2bp, Arl8a, Arpc2, Arpc4, Ass1, Atp11a, Atp1a1, Atp1b1, Atp6v0b, Atp6v0c, Atp6v0d1, Atp6v1f, B3gnt7, Basp1, Bax, Bcap31, Bcar1,
Bcl2l1, Bcl9l, Bcor, Bex1, Bhlhe40, Bmp1, Brd2, Bsg, Btg2, C1qbp, Cald1, Calm3, Calr, Cap1, Capns1, Capzb, Cavin1, Ccn1, Ccn2, Ccnf, Ccng1, Cd151, Cd276, Cd63, Cd81,
Cdc34, Cdc37, Cdc42bpg, Cdc42se1, Cdh1, Cdipt, Cdk4, Cdkn1a, Cep170b, Cfdp1, Cfl1, Cgn, Cgnl1, Cherp, Chmp1a, Chst12, Ciapin1, Cic, Cldn4, Cldn6, Clic1, Clta, Cmtm3, Cnn1, Cnn2,
Col4a1, Col4a2, Cox4i1, Cox6a1, Cox8a, Creb3, Creb3l1, Crim1, Crip2, Cryab, Cs, Csf1, Csrp1, Ctdnep1, Ctsa, Ctsb, Ctsd, Ctsl, Cyb5r3, Prag1, Dag1, Dbn1, Dda1, Ddr1, Ddx39a,
Ddx46, Ddx5, Dhx38, Dlgap4, Dnm2, Dot1l, Dppa5a, Drosha, Dsp, Dusp14, Dusp4, Dusp5, Dusp6, Dync1h1, Washc5, Edn1, Eef2, Ehd1, Eif1, Eif3b, Eif3h, Eif4a1, Eif4g2, Eif5a, Elob,
Epha2, Erf, Etl4, Fabp3, Fam32a, Farp1, Farsa, Fat1, Fblim1, Fgfr1, Fhl3, Fkbp10, Fkbp8, Flna, Flnc, Fn1, Fndc3b, Foxo3, Fras1, Fscn1, Fstl1, Fth1, Ftl1, Fxyd6, Gab1,
Gabarap, Gadd45g, Gak, Gap43, Gapdh, Gatad2a, Get3, Glipr2, Glis2, Glmp, Glud1, Uba52rt, Gm12895, Gm12896, Gm13841, GM15662, Gm4322, Gm5537, Gm7334, Gm7336, Gm7536, Gm8210, Gm8355, Gm8730, Gm9794,
Gnai2, Gnas, Gns, Got2, Gprc5a, Gpx1, Gpx4, Grn, Gse1, Gsn, Gtf2h1, Gtf3c1, Gtse1, H2ax, Hmga1, Hmga1b, Hmox1, Hnrnpa3, Hnrnpf, Homer3, Hs6st1, Hspb1, Ifi30, Ifitm2, Igf2,
Ilk, Itga3, Itga5, Itgb1, Jun, Junb, Jund, Jup, Kctd10, Klhl26, Krt18, Krt19, Krt7, Krt8, Lamb1, Lamp1, Lamtor1, Lars2, Lasp1, Lgals1, Lgals3, Limk2, Llgl2, Lman2, Lmna,
Lpp, Lsr, M6pr, Macf1, Map1b, Map1lc3b, Map4k4, Mapk6, Marcksl1, Mbd3, Mcm5, Mdh2, Mdk, Mdm2, Mfge8, Midn, Mknk2, Mkrn1, Mlec, Mlf2, Mprip, Msn, mt-Atp6, Mt2, Mta2,
Mtch1, Myl6, Myo10, Myo1c, Myo1e, Myo9b, Myof, Napa, Nectin2, Nefm, Nes, Niban2, Nme1, Noct, Nop2, Nr4a1, Nsa2, Orai1, Otub1, Pabpc1, Pabpc4, Palld, Pdap1, Pdgfb, Pdlim1,
Pdlim7, Pea15a, Perp, Pfkfb3, Pfn1, Phlda1, Phlda3, Phldb2, Piezo1, Gpi1, Pip4k2c, Pkm, Plaur, Plec, Plin2, Plk2, Plxna1, Pml, Pmm1, Pmpca, Polr2a, Ppp1r10, Ppp1r18, Ppp2r5d, Prdx2,
Prelid1, Prpf19, Prpf8, Prss23, Psap, Psmc4, Psmd7, Psmd8, Ptbp1, Ptms, Ptpn23, Rab11b, Rab1b, Rab5c, Rab7, Rab8a, Ranbp1, Rangap1, Rap2b, Rapgef1, Rarg, Rassf1, Rbm25, Rbm38, Rela,
Rhob, Ripor1, Rnf10, Rnh1, RP23-402O17, Rpl10a-ps1, Rpl13, Rpl13a, Rpl18a, Rpl19, Rpl22, Rpl34-ps1, Rpl35, Rpl4, Rpl41, Rpl6, Rpl7a, Rplp1, Rps10, Rps11, Rps12, Rps12-ps3, Rps15, Rps19, Rps26,
Rps27, Rps28, Rps3, Rps4l, Rps8, Rps9, Rpsa, S100a10, S100a6, Sack1h, Samd4b, Sat1, Scube3, Selenow, Sema6a, Serf2, Serpine2, Serpinh1, Sesn2, Set, Setd7, Sf3b4, Sgta, Sh2b1, Sh3bgrl3,
Sh3pxd2a, Shc1, Sidt2, Ski, Slc12a4, Slc25a4, Slc2a1, Slc30a2, Slc35a4, Slc38a1, Slc4a11, Smg5, Snx30, Sox4, Sparc, Spint1, Spint2, Spns1, Sprr2a2, Sptan1, Sptbn1, Sqstm1, Srrt, Ssbp3, Ssr2,
St14, Sulf2, Supt6, Susd6, Synpo2l, Tacc2, Tagln, Taldo1, Tbx3, T, Tceal9, Tcf25, Tfap2a, Tgfb1i1, Tgfb2, Thbs1, Tln1, Tmem150a, Tmem63b, Tmem72, Tmsb10, Tmsb4x, Tnfrsf12a, Tnpo2, Tnrc18,
Tom1, Tomm6, Trp53, Tpm1, Tpm2, Tpm3, Tpm4, Tpp1, Tpt1-ps3, Traf4, Tspan9, Ttc28, Tuba1a, Tubb4b, Tubb6, Tulp4, Txn2, Txnip, Txnrd1, U2af2, Uba52, Ubb, Ube2i, Ube2l3, Ube2r2,
Ubqln2, Ubqln4, Ubtf, Ubxn1, Upf1, Utf1, Vac14, Vat1, Vim, Wdr1, Wnt6, Ykt6, Ythdc1, Zfhx3, Zfp385a, Zfp703, Zfp706, Zfp462, Zfp568, Zswim8, Zwint, Zyx

Gene list: EVX1 CJ9 stem cells knockout GSE70419
Study: GSE70419
